Organism: Mus musculus
Source: Enrichr library RNAseq Automatic GEO Signatures Mouse
Set type: genes differentially expressed between conditions of a GEO RNA-seq study

Up-regulated or higher (250):
Abca1, Acan, Acta1, Add2, Adgrb2, Adgrl3, Adgrv1, Akap6, Alcam, Ank2, Ank3, Antxr1, Apc2, Apcdd1, Astn1, Atp1a2, Atp9a, Atrnl1, Atxn7l3b, Auts2, AW551984, Bcl11a, Cacna1c, Cacna1g, Cacna2d1,
Cadm4, Cadps, Capn6, Ccser1, Cd34, Cd93, Cdh11, Cdk5r1, Celf2, Celsr1, Celsr2, Celsr3, Cep170, Chd3, Clmp, Cnr1, Cntn2, Col11a1, Col11a2, Col12a1, Col14a1, Col16a1, Col1a1, Col1a2, Col26a1,
Col27a1, Col2a1, Col3a1, Col5a1, Col5a2, Col6a1, Col6a2, Col6a3, Col8a2, Col9a1, Col9a2, Col9a3, Cracd, Crmp1, Ctnna2, Cxcl12, D430019H16Rik, Dchs1, Dclk1, Dpysl2, Dpysl3, Dpysl4, Dpysl5, Ebf1, Ednrb,
Efr3b, Egfr, Eid1, Elavl2, Emp1, Enc1, Epha3, Epha4, Fabp5, Fat3, Fat4, Fbln2, Fbn1, Fbn2, Flrt2, Foxp2, Frmd4a, Fry, Rufy3, Gabbr1, Gap43, Gas7, Gm13394, Gng2, Gpc2,
Gpm6a, Gpm6b, Grin2b, Hba-a1, Hdgfl3, Hectd4, Hmcn1, Igfbpl1, Ina, Islr, Islr2, Kalrn, Kctd12, Kidins220, Kif1a, Kif21a, Kif21b, Kif26b, Kif5a, Kif5c, Klc1, Kmt2c, Lama2, Lama4, Limch1,
Fez1, Map1a, Map1b, Map2, Map6, Mapk8ip2, Mapt, Mcf2l, Mef2c, Mest, Mmp16, Mn1, Mtcl3, Mturn, Myh3, Nbea, Ncam1, Ncan, Ncs1, Ndn, Neb, Nefl, Nes, Nfasc, Nfia,
Nfib, Nnat, Notch1, Nrcam, Nrep, Nrk, Nrp2, Nrxn1, Nrxn2, Nsg1, Nsg2, Ntrk2, Nyap1, Oxct1, Pak3, Pcdh18, Pcdh7, Pdgfra, Pdzd4, Piezo2, Pik3r3, Pkia, Plppr3, Plxna2, Plxna3,
Plxna4, Pnma8b, Podxl2, Postn, Ppm1e, Prrx1, Psd3, Ptprd, Ptprm, Rbmx, Reep1, Reln, Robo2, Rps13, Rps18-ps6, Rtn1, Sbk1, Scn3a, Scrn1, Sdc3, Sema5a, Septin3, Septin5, Sfrp2, Slc1a2,
Smarca2, Smarcc2, Smarcd3, Sorbs2, Sox11, Sox5, Sparcl1, Spock2, Sptbn2, Srgap3, Stab1, Stmn1, Syne2, Syt11, Tbc1d16, Tcaf1, Tcf4, Tenm2, Tenm4, Thbs1, Thbs2, Thra, Tmem151b, Tmod2, Tmsb4x,
Tnik, Tnrc6c, Trib2, Trim2, Trio, Tspyl4, Ttn, Ttr, Tub, Tuba1a, Tubb2a, Tubb2b, Tubb3, Tulp4, Uchl1, Unc13b, Vcan, Wdr13, Wnt5a, Zbtb18, Zbtb20, Zeb2, Zfhx4, Zfta, Zhx3

Down-regulated or lower (250):
Tjp2, Tpd52, Mapk1ip1l, Dusp9, Stxbp2, Me2, Zmat3, Myh10, Soat1, Lars2, Hsp90aa1, Hjurp, Hmga1b, Gga2, Smarca5, Ifi30, Psrc1, Slc2a1, Kif2c, H2bc22, Akap12, Cnot1, Cul4b, Lrpap1, P4ha1,
Scd1, Jade1, Lgmn, Cbx7, Lin28b, Impact, St13, Kars1, Eno1, Tubb6, Igdcc3, Galnt7, Rpl18a, Krt19, Anln, Rpl4, Dnmt3b, Aprt, Hmga2, Myrf, Mdk, Agps, Dnah8, Ctsl, Dse,
Ash2l, F2r, Pgk1, Cct4, Bub1b, Rbbp7, Plin3, Nid2, Tpi1, Bex3, Zfp516, Tbrg1, Clu, Etl4, Ddit4, Ccnf, Plekha2, Eif4ebp1, Tfpi, Ect2, Stard4, Calr, Tfcp2l1, Pkm, Lama5,
Lama1, Mthfd1, Rhpn2, Rbms1, Txnip, Cald1, Sall4, Tuft1, Hspa8, Pabpc1, Unc5b, Dab2, Cdc34, Glo1, Foxo4, Tmem38b, Itga3, Peg3, Insig1, Mov10, Dynlt1b, Ncoa3, Apob, Lamb1, Msh6,
H2bc8, Npr1, Cldn6, Espl1, Sinhcaf, Rps3a3, Myh9, Eno1b, Phlda3, Plod2, Pfkl, Ggta1, Lamp1, Rrm2, Ctnna1, Gtse1, Cmah, Gapdh, F11r, Tmem72, Eda2r, Nectin2, Gldc, H2-K1, Col18a1,
Hsp90ab1, Krt18, Slc2a3, Ccnb2, Hspd1, Stx3, Klf9, Tomm20, Smc4, Rbpms, Actn4, Utp4, Aldoa, Meis1, Peg10, Lamc1, Mcm2, Rps3a2, Slc25a13, Rnf213, GM15662, Rps2, Tnfrsf10b, Rhou, Trp53inp1,
Klf10, Trim71, Mybl2, Pml, Gsta4, Arrdc4, Slc38a4, Asns, Trim6, Lrp2, Msh2, Tagln, Cdc20, Bambi, Pawr, Ptpn14, Mttp, Fxr1, Cd151, Kifc1, Crb2, Shroom3, Lbr, Krt8, Eif2s2,
Hic2, Otud4, Podxl, Hk2, Kif20a, Gatad2a, Pgam1, Cndp2, Glul, Mcm3, Rras2, Ezr, Fignl1, Ppat, Atp1a1, Tpm1, Fam169a, Fsaf1, Mif, Mreg, Glud1, Shisa3, Ecm1, Bnip3, Eif4b,
Col4a2, Mthfd1l, Cdt1, Col4a1, Prkci, Cdh3, Rps18, Zfp568, Plat, Rpl13, Cubn, Cdh1, Nutf2-ps1, N4bp1, Rps4l, Ckap2, Rpa1, Emb, Ero1a, Hmgb2, Sfrp1, Gart, Slc16a3, Igf2bp1, Gpx4,
Gm13456, Ahcyl, Scpep1, Arid3b, Hdgf, Mcm5, Prtg, Ldha, Fabp3, Ccng1, H1f1, Odc1, Greb1l, Asah1, Bend4, Rps27l, Crispld2, Rfwd3, Flnb, Sgo2a, Slc16a1, Ftl1, Llgl2, Gab1, Bex1

Gene list: Compare Mirta Tiling Arrays GSE75453 1
Study: GSE75453
